Gene set: Noncoding Mrnas A549 Influenza GSE135482 1
Species: Homo sapiens
Database: Enrichr library RNAseq Automatic GEO Signatures Human
Study: GSE135482
Set type: genes differentially expressed between conditions of a GEO RNA-seq study

Up-regulated or higher (250):
AC002519.6 AC006133.7 AC007041.2 AC062022.1 AC064853.3 AC079112.1 ADAMTS6 ADCY10 AKAP17BP ANGPTL6 ANKRD35 ANO7L1 ANP32D AOX3P AP000445.1 APLNR AQP5 ATP2B2 ATP2B3 AVPR2 BEND3P2 BEND4 BICDL2 BTK C1QTNF4
C4B C4B_2 CACNA2D4 CAPN3 CARTPT CASQ1 CBLIF CCDC181 CCDC182 CCDC197 CCL14 CCL3 CCL5 CCNP CDKL4 CELF3 CETP CFB CHRNA4 CKAP2P1 CLDN19 CLEC5A CNTFR CNTNAP3P1 COL11A2P1
COL2A1 COL9A2 COX4I1P1 CPNE5 CTB-158E9.2 CTD-2233C11.3 CTD-2552B11.3 CXCL8 CYP2C44 DBIP2 DCAF4L1 DDR2 DHX58 DMP1 DNM1P34 DRC1 ECM1 EEF1GP4 EIF4A1P5 EIF4BP8 ESRP2 FAM194C FBXO39 FBXO40 FGR
FNDC11 FNDC7 FOSL1 GARIN1B GCG GDF9 GOLGA6A GPD1 GPR156 GSTM5 HBA2 HCLS1 HLA-B HSPD1P6 IFNA14 IFNB1 IFNL2 IL13 IL15RA IL23A IMMP1LP2 IQUB IRF4 JPH4 KCNQ2
KRT17P2 KRT223P KRT8P11 LGALS17A LHFPL4 LILRA6 LILRB3 LY6G6C LYZL6 MEP1B MIPEPP1 MRC1 MRE11P1 MSH4 MTATP6P16 MTCO2P17 MTCO3P17 MTND3P17 MYH6 MYO1A MYO7B MYOC NAALAD2 NANOGP9 NAT8
NFKB2 NKAPL NPAP1P6 NR1D1 NT5DC4 NTNG2 NTRK1 NUCLEOLINP2 OR11M1P OR2AT2P OR3A2 OR52B1P OR52U1P OR5AU1 OR5S1P OR6U2P OTOF PADI6 PGA4 PIEZO1P2 PIGCP2 PKHD1L1 PKMP2 PLEKHA4 PLEKHS1
POPDC2 PPM1K PPP1R26P3 PRELID3BP5 PROKR2 PTGER3 PYGM RAB44 RASGRP2 RBM22P5 REC8 RETNLB RNASE7 RP11-1315F8.2 RP11-131O15.2 RP11-154P18.2 RP11-158C21.2 RP11-190C22.1 RP11-203P23.2 RP11-206P5.2 RP11-216M21.4 RP11-296L22.7 RP11-29H23.5 RP11-322A17.3 RP11-331H2.4
RP11-368J21.3 RP11-434I12.5 RP11-466G12.3 RP11-468E2.4 RP11-486O13.5 RP11-499P1.1 RP11-578F21.10 RP11-642E20.3 RP11-681L4.2 RP11-69H7.2 RP11-747H7.1 RP11-761B3.1 RP11-956J14.2 RP13-347D8.1 RP3-454G6.2 RP3-461F17.2 RP4-803A2.2 RPL3P2 RPL5P2 RPL7P56 RPS15AP36 RPS6KL1 RXFP4 SAA4 SACK1C
SCARF1 SELPLG SERPINC1 SIDT1 SLC10A1 SLC15A3 SLC22A14 SLC22A8 SLC39A2 SLC6A3 SLC6A4 SLC8A2 SMARCE1P3 SPAG6 SPPL2C SPTBN5 SRMS ST13P16 ST6GALNAC2 STON1-GTF2A1L SV2A SYCE3 SYN1 TAC3 TDH
TEKT1 THEMIS2 TLDC2 TMEM255A TNFAIP3 TNFRSF14 TNNI1 TRARG1 TRBV24OR9-2 TRIM10 TRIM31 TRIM40 TUBB1 TUBB3P1 VN1R21P VN2R3P VN2R9P VWA3A WDR95P WNT8B WWP1P1 XXBAC-BPG111L9.8 XXBAC-BPG32J3.20 ZFP2 ZMYND15

Down-regulated or lower (250):
RPSAP21, PACSIN3, FAM171A1, TSR3, ANXA6, HTR1D, PADI2, EIF4E3, SYTL2, EEPD1, CDH4, RCN2, MMUT, AC243734.1, DSC3, AGL, POGLUT2, SLC26A2, EDARADD, GFRA1, INPP4B, SLC16A13, RGL1, SCARA5, DTD2,
VAT1, FLG, ARL6IP5, DASS-161H22.6, STIM1, ATP7B, MAGED1, ADD3, PNPLA6, CAP2, TIMP4, PLBD2, SYNDIG1, FGL1, TUBB4A, PADI3, EEF1A2, ADRA1B, SLC16A2, PREX1, ABHD14B, NPTXR, SCN9A, UBE4B, ATP13A2,
TMEM37, SERINC5, FAABTP, SNX29, BDKRB2, EFEMP1, RP11-73M18.2, SLC29A3, COL11A1, S100A4, NEURL1B, GYG2, MYOCD, KRT19, ARRB1, PIK3R2, PCDH9, HSPG2, FAHD2B, FSCN1, ARHGAP29, FOXN3, KIF12, SDK2, FAT3,
ADGRG2, KCTD9P1, KHK, BMF, SESN3, HNF4A, BCKDHB, WIPF1, HLA-DMB, TMEM170B, AKR7A2, EHD2, FBXO2, LRRIQ3, IL18, ACSF2, LACTB2, PLS1, KCNH1, PREPL, AL513122.2, CASTOR2, CTC-435M10.3, SERINC2, RP11-343C2.9,
TRIQK, SORL1, CLIP2, AP2A1, BCAS1, CERK, SCNN1A, CALCOCO1, CMTM4, KANK2, AC007325.2, MBOAT2, SULT1A4, TOX2, SORT1, CRAT, LBH, AL049829.1, ARPC1A, TM4SF20, PCSK1N, BCAT2, PC, SVIP, PNKD,
COL21A1, ABCG1, RP11-241F15.10, BRI3BP, FXYD2, ULK1, H2AC13, SNAI3, VARS1, SLC35F3, LLGL2, PRKAR2A, GPD1L, ATP8B1, RHOBTB3, APBB1IP, PRKCZ, SH3BGRL2, ATP6V1A, CAPG, PTP4A3, LRRC28, ELFN2, RP11-80H5.5, GLP2R,
PATJ, LRP1, COL4A3, VWA1, CAPN5, KRT4, SDK1, PBXIP1, BAMBI, SLC29A1, AL513122.1, KLHL24, PGM2L1, KBTBD11-OT1, CDON, SEMA3E, DEPTOR, NBEAL1, GM2A, TBC1D2, ZNF704, GUCY1A2, RPL12P16, ATPSCKMT, CYP2W1,
SLAIN1, ADGRG1, NT5DC2, ZFP90, HMGCLL1, CRIP2, TUBA4A, CXXC5, RHOQ, MFGE8, ARHGEF3, HOOK1, LRP4, RFLNB, HECTD3, FGFR4, TMEM256, ZNF185, RP11-378G13.2, MAN1A2, CETN2, SYNGR1, TMEM120A, PRR11, PROS1,
RP11-40A7.2, TRAPPC2L, LTBP4, RAB3D, MTURN, AC027612.4, TPP1, HR, WDTC1, LONRF1, MYO1C, ADCY9, CTNNBIP1, KIAA0513, EFR3B, EPS8L2, TLCD4, ZMAT3, HABP2, KCNN4, PHKB, SNTA1, MIR1915HG, NPC2, RNFT2,
LPCAT2, IQGAP3, DLGAP5, PIGCP1, SLIT3, APOH, RP11-459O16.7, HSPE1P19, QPCT, PRAF2, UROD, KRT80, RNF157, SEMA6B, ZFPL1, ATP6V1G2-DDX39B, PYCR1, BCAM, MPP2, PMVK, STX1A, PLCXD3, RBBP9, CYFIP2, CTSA
